# KCNN4 knockdown 96h PC3

Organism: Homo sapiens
Source: Enrichr library L1000 Kinase and GPCR Perturbations
Set type: genes differentially expressed after knockdown, knockout, mutation or overexpression of the named gene
Resource: https://clue.io/

Up-regulated or higher (300):
MAS1, ZBED1, TRPV5, ARFGAP3, FAM114A2, IARS2, TBPL1, GCHFR, MYCNOS, INSL5, USP29, DAXX, GEMIN8, RRP8, SARDH, LOC100505870, RPS2P45, LAGE3, FAM20B, DERL2, NOCT, RNF19B, GABRR2, ID2B, KIR3DX1,
SEC14L3, TCP10L3, DISC1, PF4V1, MKNK1, ZFP36, MS4A12, NAA38, NSD3, TAF7L, GFRA3, ZC3H12A, COQ7, FAM120C, MNAT1, ZNF580, ASMTL-AS1, MN1, SAFB2, GATB, AKAP1, DUS1L, HFE, GPR173, GTF3C3,
ZNF224, MT1G, KIAA0753, GLRA2, CENPA, SHH, DDX18, GFOD3P, KIF2C, SYNGR1, STAT3, PRIM2, ABHD8, PCDHA10, PRMT2, BIRC3, HYI, SSX7, CACNA1G, KLF10, PIK3R4, TP53BP1, SLC14A2, CDC42, SNRNP200,
MSX2, PRDM11, RWDD3, H3C8, ZNF592, DDX46, THOC1, TUBGCP4, MAPK4, SLC25A12, KCNMB3, RYK, ZNF771, NHLH1, PSMB1, CAT, LCT, KLHL1, AP3S1, AKAP7, PPP1R37, GATA1, P4HA2, HNRNPK, ENOX2,
DMBT1, REPS1, TAF9B, AGRN, HBP1, CD1E, ZNF668, EEF2KMT, NMI, MAP2K5, TMEM143, KRTAP1-1, PPARG, CHRM2, SDHB, DCAF13, GPR32, MTRF1, DMAC2, PHF20, MC2R, TONSL, MANEA, NCAPH2, IRF2,
CDCA3, GLUD2, SUGP1, FER1L4, SURF1, IGHG1, RET, ARMC7, CKS2, CDK3, SMC6, DMTF1, DNM3, ST8SIA2, TLN1, PAX7, PLEKHH3, ALK, DDX43, DIAPH2, CASS4, PIP4K2B, GINS4, NPR3, PDE5A,
SOX4, ZFTRAF1, CHRNA9, LCMT2, REEP1, SFRP5, PTMS, EPM2A, UNKL, AGPAT4, MGAT3, RAP1GAP, ARL4D, IFT56, NPM1, FBXL14, XRCC4, DGCR6L, CLTB, TRMT11, LOC100130741, P2RY4, AVPR1A, EPYC, BMX,
CORO1C, SLC25A23, SPI1, TAS2R3, POU3F4, MYL9, G3BP1, ZNF32, MIR600HG, EPB41L4A, RAB17, BCL3, FUBP1, GARRE1, LRP2BP, AGPAT5, PRKAB1, MRPL57, MTRF1L, ZNF362, BMP8A, CTNNBL1, CCNG2, FSCN2, SRP19,
H3C10, RRS1, KDSR, CST8, GPRC5B, FSCN1, BTNL2, MYBPC3, POLR2E, OXLD1, CENPC, FAAP24, TBC1D31, PPIP5K1, CRYGA, H1-1, ZNF385D, SHPK, SLC9A3, PCDHB1, PUM2, MCM4, TOMM22, MEF2C, OR10C1,
LY6G5C, CZIB, PAX5, PLXNA1, PRPSAP1, RNF31, GNAQ, NDUFB6, CHST10, KLHL12, CDC14A, IRGC, EIF2S2, HOXA7, MOB1A, FAM182B, AMHR2, SYNE1, MRPL18, PSMD5, OSBP, YEATS2, PRKCD, GRIP1, SPPL2B,
MOS, SGCB, WNT1, SLTM, PRDM12, NCKIPSD, RBM12B-AS1, OTUD4, SNX3, ZC3H7B, HROB, FRMD8, HP1BP3, MCOLN3, ACOT11, GPS2, PSMD12, GTF2H3, CD4, JRK, RBM4B, AGGF1, RUNX1, GOLGA4, HS2ST1,
CHMP5, ATRX, RNF122, PLCH1, H2AC18, MADCAM1, SLC6A6, TGM5, GRK5, XYLB, ADCY2, CHRNA4, LYZL6, CDK5, NOC4L, ZFP36L1, GATA2, EIF2B5, GTF3C5, USP22, CARD10, LRP8, HES1, ASPSCR1, LSM4

Down-regulated or lower (300):
AANAT, ACE, ACHE, ACSM1, ACTR10, ADAM2, ADAM5, ALKBH4, AMELY, AMOT, ANAPC5, ANKRD26, APBB1, APOA4, AQP7, ARAP1, ARHGAP19, ASNS, ATP5MC1, ATP5MC3, ATXN8OS, B4GALT1, B4GALT6, BICDL1, BRD7P3,
BUB1, C1orf105, CAPN10, CARM1, CBR4, CCDC88C, CCNB1, CCNJL, CDC42EP2, CENPT, CHAC1, CHD2, CHD4, CHD7, CHRNA10, CISD1, CLASP2, CLCN3, CLCN7, CLDN9, CNGB3, CNOT1, COG2, COX10, COX8A,
CREB1, CRYBG2, CSK, CTDP1, CYP2C19, DCLK2, DDX28, DEDD, DENND4C, DEPDC1, DERL1, DESI1, DHRS7, DICER1, DMAC2L, DNTTIP2, DUSP14, DUSP3, DYNC1LI2, ECE2, EIF4B, ELOVL2, EMILIN2, EPHX3, ERC1,
ERGIC2, ESM1, ESYT1, FAM120A, FGF23, FKRP, FRG1, FXN, GAB2, GABRQ, GAGE3, GAPVD1, GFM1, GLE1, GNAT2, GNPDA1, GOLGA2P5, GTF2F1, GTF3A, GTF3C2, H2AP, H2AZ1, HIC1, HLA-DPA1, HMGXB3,
HOXD13, HPSE2, HRH3, HSD17B4, HSF2BP, IAPP, IFNA10, IFNAR2, IKZF4, IL1RAPL1, IL1RAPL2, KANK3, KCNC4, KCNG2, KCNK10, KIAA0040, KIF1C, KIFC3, KLK14, KRT31, KRT34, KRT37, KRTAP2-4, LAMP2, LARP4,
LBR, LDHB, LEMD3, LHX3, LINC01587, LOC100287483, LOC389906, LOC730227, LRP1, LRRC20, LRRC37BP1, LTBR, MAB21L4, MASP1, MC5R, MCPH1, METTL5, MGST3, MIR622, MOXD1, MRPL22, MRPS2, MTHFSD, MTNR1B, MYC,
NCBP1, NCLN, NFE2L3, NFX1, NGB, NISCH, NOD1, NOL8, NR5A1, NRF1, NRIP2, NRL, NT5DC2, NUCKS1, NUDCD3, NUDT11, NUP205, OAZ3, ONECUT1, OR12D3, OR1G1, OR52A1, OR7E19P, ORAI3, OSM,
P3H3, PAX4, PCDHGC3, PFKFB4, PGRMC1, PHKA1, PI4KB, PIBF1, PKD1L1-AS1, PLD3, PLEKHA4, PLIN3, POLR2J2, POMT2, PON3, POU2F2, POU3F3, PPP2R5E, PRAMEF11, PRX, PSEN1, PSMD7, PTCD1, PTTG1, RABEP2,
RBM15B, RBM7, RBMY2FP, RECQL5, RGS17, RHO, RHPN1-AS1, RPL13A, RPL23A, RPL3, RPL30, RPL32, RPL36A, RPL7A, RPLP0, RPS10, RPS12, RPS13, RPS16, RPS18, RPS20, RPS27, RPS29, RPS3, RPS4X,
RTEL1, RTF2, SCFD1, SCN10A, SDR39U1, SERPINB13, SFXN3, SIGLEC8, SIT1, SKIC8, SLC19A4P, SLC2A1, SLC2A10, SLC35A1, SLC39A2, SLC6A4, SLCO3A1, SMARCC1, SMC1A, SMURF1, SNTB2, SNX6, SOX2, SP1, SPAG7,
SPATS2, SPRR3, SPX, SS18L2, SSX3, ST3GAL2, STX7, SULT2B1, SZT2, TADA2A, TAOK2, TAS2R7, TBC1D19, TBC1D29P, TBXA2R, TDRD1, TEDAR, TENM4, TIMM9, TIMP1, TIPARP, TLCD3A, TMED5, TMEM50A, TNPO3,
TP53I11, TPT1, TRAF6, TRAV8-3, TRBC2, TREX2, TRIM10, TTBK2, TTC39A, UBAP1, UBE3C, UFC1, VEGFD, VWA7, WDR73, WRNIP1, YME1L1, YY2, ZEB1, ZMYM5, ZNF10, ZNF276, ZNF34, ZNF821, ZP2
